Organism: Homo sapiens
Source: Enrichr library HDSigDB Human 2021
Set type: gene signatures collected for Huntington's disease research
Resource: https://www.hdinhd.org/

Genes (26):
- F13A1 (coagulation factor XIII A chain)
- TLR8 (toll like receptor 8)
- RETNLB (resistin like beta)
- ALOX15 (arachidonate 15-lipoxygenase)
- CD163 (CD163 molecule)
- CXCL2 (C-X-C motif chemokine ligand 2)
- CXCR4 (C-X-C motif chemokine receptor 4)
- ARG1 (arginase 1)
- CLEC7A (C-type lectin domain containing 7A)
- MMP12 (matrix metallopeptidase 12)
- MRC1 (mannose receptor C-type 1)
- IL1RN (interleukin 1 receptor antagonist)
- LGALS3 (galectin 3)
- MSR1 (macrophage scavenger receptor 1)
- CCL8 (C-C motif chemokine ligand 8)
- IGF1 (insulin like growth factor 1)
- CXCL1 (C-X-C motif chemokine ligand 1)
- TGFBI (transforming growth factor beta induced)
- MARCO (macrophage receptor with collagenous structure)
- CHIA (chitinase acidic)
- EGR2 (early growth response 2)
- GAS7 (growth arrest specific 7)
- FGL2 (fibrinogen like 2)
- CXCL3 (C-X-C motif chemokine ligand 3)
- SPP1 (secreted phosphoprotein 1)
- LTA4H (leukotriene A4 hydrolase)

Gene set: Alternative Priming Pathway Genes Up-Regulated In Old Vs Young Microglia PMID24162652
Study: PMID:24162652
